Organism: Homo sapiens
Source: Harmonizome dataset LINCS L1000 CMAP Signatures of Differentially Expressed Genes for Small Molecules
Set type: small molecule perturbation
Association: gene-small molecule associations by differential expression of gene following small molecule perturbation
Measurement: gene expression by L1000 assay

Increased expression (53):
- 1060P11.3
- ADGRE2 (adhesion G protein-coupled receptor E2)
- ALDH1A2 (aldehyde dehydrogenase 1 family member A2)
- APLP2 (amyloid beta precursor like protein 2)
- AREG (amphiregulin)
- BCL2A1 (BCL2 related protein A1)
- BTBD3 (BTB domain containing 3)
- CAP1 (cyclase associated actin cytoskeleton regulatory protein 1)
- CD44 (CD44 molecule (IN blood group))
- CD55 (CD55 molecule (Cromer blood group))
- CD59 (CD59 molecule (CD59 blood group))
- CDC50B (cell division cycle 50 P4-ATPase accessory subunit B)
- CDH1 (cadherin 1)
- CEACAM6 (CEA cell adhesion molecule 6)
- CGA (glycoprotein hormones, alpha polypeptide)
- DSTN (destrin, actin depolymerizing factor)
- EPCAM (epithelial cell adhesion molecule)
- FASTKD5 (FASTK mitochondrial RNA regulator 5)
- FBLN1 (fibulin 1)
- FGFR3 (fibroblast growth factor receptor 3)
- FKBP1B (FKBP prolyl isomerase 1B)
- FOXF1 (forkhead box F1)
- GAL (galanin and GMAP prepropeptide)
- GPATCH8 (G-patch domain containing 8)
- GRN (granulin precursor)
- GSTA1 (glutathione S-transferase alpha 1)
- HBB (hemoglobin subunit beta)
- HSPA5 (heat shock protein family A (Hsp70) member 5)
- KRT18 (keratin 18)
- KRT8 (keratin 8)
- LYN (LYN proto-oncogene, Src family tyrosine kinase)
- MN1 (MN1 proto-oncogene, transcriptional regulator)
- NFIL3 (nuclear factor, interleukin 3 regulated)
- NPTX2 (neuronal pentraxin 2)
- PAM (peptidylglycine alpha-amidating monooxygenase)
- PLAC8 (placenta associated 8)
- PLBD1 (phospholipase B domain containing 1)
- PPBP (pro-platelet basic protein)
- PRDX2 (peroxiredoxin 2)
- RBBP7 (RB binding protein 7, chromatin remodeling factor)
- S100A12 (S100 calcium binding protein A12)
- S100A8 (S100 calcium binding protein A8)
- S100A9 (S100 calcium binding protein A9)
- S100P (S100 calcium binding protein P)
- SCGB2A1 (secretoglobin family 2A member 1)
- SELENOP (selenoprotein P)
- SERPINA1 (serpin family A member 1)
- SQOR (sulfide quinone oxidoreductase)
- STOM (stomatin)
- TENT5A (terminal nucleotidyltransferase 5A)
- TICAM1 (TIR domain containing adaptor molecule 1)
- UPK1B (uroplakin 1B)
- VCAN (versican)

Decreased expression (38):
- ARMCX1 (armadillo repeat containing X-linked 1)
- BAZ1A (bromodomain adjacent to zinc finger domain 1A)
- C6orf62 (chromosome 6 open reading frame 62)
- CCN2 (cellular communication network factor 2)
- CCNF (cyclin F)
- CEMIP2 (cell migration inducing hyaluronidase 2)
- DDX3Y (DEAD-box helicase 3 Y-linked)
- DKK1 (dickkopf Wnt signaling pathway inhibitor 1)
- EIF5 (eukaryotic translation initiation factor 5)
- EVI2A (ecotropic viral integration site 2A)
- FAM111A (FAM111 trypsin like peptidase A)
- GIMAP4 (GTPase, IMAP family member 4)
- GIMAP6 (GTPase, IMAP family member 6)
- GOLGA8A (golgin A8 family member A)
- HNMT (histamine N-methyltransferase)
- IGF1R (insulin like growth factor 1 receptor)
- IGHM (immunoglobulin heavy constant mu)
- IGKV1-5 (immunoglobulin kappa variable 1-5)
- IRS1 (insulin receptor substrate 1)
- LIMCH1 (LIM and calponin homology domains 1)
- LSM6 (LSM6 homolog, U6 small nuclear RNA and mRNA degradation associated)
- NCK1 (NCK adaptor protein 1)
- NRCAM (neuronal cell adhesion molecule)
- PEG10 (paternally expressed 10)
- PTX3 (pentraxin 3)
- RIN2 (Ras and Rab interactor 2)
- SATB1 (SATB homeobox 1)
- SCYL3 (SCY1 like pseudokinase 3)
- SLC7A11 (solute carrier family 7 member 11)
- SNAP25 (synaptosome associated protein 25)
- SRGN (serglycin)
- SULF1 (sulfatase 1)
- TBC1D4 (TBC1 domain family member 4)
- TCF4 (transcription factor 4)
- TSPYL5 (TSPY like 5)
- TXNDC9 (thioredoxin domain containing 9)
- ZIC1 (Zic family zinc finger 1)
- ZNF217 (zinc finger protein 217)

Gene list: BRD-K99545815_PF-562271_LNCAP_3_h_3.33_um
